Set: Quantifying Rna-Protein Characterizes Recurrent GSE162366 2
Species: Homo sapiens
Database: Enrichr library RNAseq Automatic GEO Signatures Human
Study: GSE162366
Set type: genes differentially expressed between conditions of a GEO RNA-seq study

Up-regulated or higher (250):
ABCE1, AC004057.1, AC006486.9, AC006538.4, ACAP2, ACTR3, AHCTF1, AK4P1, AKAP11, AL161905.1, AL358113.1, ALCAM, ANAPC13, ANKHD1-EIF4EBP3, AP000275.65, AP003419.11, AP3S1, API5, ARMCX7P, ARPP19, ATAD2, ATF1, ATP5F1C, ATP5PF, ATP6V1C1,
BPNT2, BTF3L4, C5orf22, CAV2, CCDC59, CDK6, CENPK, CENPU, CEP20, CEP57, CFAP97, CFL2, CGGBP1, CHM, CHMP2B, CIP2A, CKAP2, CLDND1, CNOT7, COMMD3-BMI1, COPS2, CPNE3, CPSF3, CSE1L, CT45A1,
CTDSPL2, CYB5B, DAD1, DCAF13, DCLRE1A, DENND4C, DENR, DEPDC1, DNAAF2, DNAJC25-GNG10, DUSP11, DUXAP9, DYNLT3, EIF3CL, EIF3E, EIF3M, EMC2, ENO1P4, ERGIC2, ESCO2, ESM1, FAM133B, FAR1, FASTKD2, FBXL3,
FBXO22, FCHO2, FGF23, FOXN2, FRYL, GABARAPL2, GABPA, GCLM, GCSH, GDA, GDI2, GULP1, H2BW2, HACD3, HAPLN1, HAUS6, HMMR, HSD17B12, HSPA14, HSPA4L, IKBIP, IL33R, IMPA1, INTS7, IPO7,
ITGA2, KIAA1143, KIAA1586, KIF5B, KLHL5, KPNA4, LARP4, LIN9, LRPPRC, LRRC58, LSM12P1, LSM3, LSM5, LYPLA1, MAL2, MARCHF7, MBIP, MBNL1, MDM2, MET, MIER3, MOB1A, MOCS2, MPC1, MPHOSPH6,
MRPL19, MRPL42, MRPS18C, MRPS22, MTATP6P1, MTDH, MTREX, MYO1B, N4BP2, NAA15, NAMPT, NAP1L1, NCAPG, NCBP1, NDUFA12, NEK7, NIFK, NUDCD2, NUDT5, NUSAP1, OCIAD1, OLA1, ORC5, PDCD10, PFDN4,
PGM2, PKN2, POLR3F, PPIA, PPIL3, PPP4R2, PRELID3B, PRKAA1, PRKAG2, PRPF39, PRPF40A, PRPS2, PRXL2C, PSMA3, PTBP3, PTP4A1, PTP4A2, PUM3, PYROXD1, RAD17, RAPGEF6, RB1, RBM34, RFK, RICTOR,
RINT1, RLIG1, RP11-298I3.5, RP11-438J1.1, RP11-466H18.1, RP11-500M8.7, RP11-572P18.1, RP11-61N20.3, RPF2, RPL17, RPL21P75, RPL22L1, RPL23, RPL34, RPS15A, RPS20, RPS2P5, RWDD1, SC5D, SELENOT, SEPTIN2, SGCB, SGO2, SLC25A5, SLIRP,
SMIM11B, SMIM15, SMN2, SNX6, SOS1, SPDL1, SSR3, STK17A, STK17B, SUB1, SUV39H2, SUZ12, TBC1D15, TCP1, TERF1, TEX10, THUMPD3, TIMMDC1, TMCO1, TMED5, TMED7, TMEM106B, TMTC3, TPRKB, TRAM1,
TRMT10C, TSNAX, TTK, TUBA3C, TWF1, TXN, TXNDC9, UBE2B, UCHL3, UFL1, UTP23, UTP6, UXT, VAMP7, VTA1, WASHC4, WDR72, WDR75, YEATS4, YES1, ZDHHC21, ZNF148, ZNF430, ZNF639, ZWILCH

Down-regulated or lower (250):
IQSEC2, ZBTB7B, AHDC1, DPP7, SLC52A2, RECQL4, SGSM2, DDIT4, HLA-C, RP11-958N24.1, PLXNA1, LIF, BCL9L, MZF1, CSNK1E, LRRC14, SORBS3, DMWD, PLEC, HSF1, TMEM115, CHD3, PKMYT1, SEMA6B, HELZ2,
MBD3, PIEZO1, BRD2, WIZ, BAIAP2L2, H1-10, SPTBN2, NLGN2, SEPTIN9, INTS1, SPHK2, MRPL24, FBRS, OAF, TLE5, KLHL26, SCAF1, SIPA1L3, TAF1C, AGPAT1, PCBP4, PRR12, GIGYF1, MBD6, PHLDA3,
SPINDOC, ITGB4, ZC3H7B, BAHCC1, B3GNT7, CEP170B, DENND4B, POLR2J, MFSD12, COL9A3, TNRC18, CD320, PKD1, MAPK8IP3, PPP1R12C, KCNN4, TRAPPC14, KLF16, TONSL, PKD1P6, ZC3H4, ZNF385A, NFIX, GAA, HCFC1R1,
SMIM11, SLX1A, VASP, SCRIB, IL17RC, CEBPB, B4GALNT4, PTMS, PLEKHA4, PTPRS, RAI1, OGFR, NR1H2, GPC1, GPSM1, REPIN1, MAVS, ADGRG1, RABL6, PLXNB3, C22orf23, KHSRP, MAP7D1, SCAMP2, CAPN15,
CELSR3, MEGF8, MTSS2, AURKAIP1, ARHGAP23, AP5B1, TMUB1, ISY1-RAB43, PPP1R18, ZNF787, SEZ6L2, MICALL1, ATXN2L, PACSIN3, LRFN4, ABHD14B, STRN4, WDR90, CIC, DDX54, LTBP4, GPR153, MIDN, SLC16A3, LAMA5,
SNAPC2, PLEKHG5, AGRN, NBL1, KIFC3, ATN1, TEDC1, LMF2, RIN1, SBNO2, SRF, PCGF2, PER1, AP1B1, ZNF865, PCNX3, PPDPF, DOT1L, MCRIP1, PRRC2A, IRF2BPL, PIN1, PCOLCE, DVL1, KMT2B,
CHERP, REXO1, CCDC106, FURIN, COL27A1, C11orf68, CYBA, SPEG, MYBBP1A, COL18A1, ZNF512B, TMEM259, HMGA1, IGFBP5, ZMIZ2, PRKCSH, SOX12, ZNF646, LSM7, CSNK1G2, PGAP6, CSPG4, PPP6R1, TOMM40, CSNK1D,
SH2B1, PRRC2B, TMEM129, FBRSL1, C8orf82, HR, BCL2L1, ZFHX3, INO80E, TCOF1, INF2, CLPP, PLIN4, TNS2, HSPA1B, CBX6, PITPNM1, PKD1P1, CTDNEP1, FABP5P7, EGR1, PAK4, CERCAM, LENG8, CNOT12,
ALDH16A1, LSS, EEF1A2, CAPS, BCAN, SLX1B, MLLT1, CCDC9B, KCTD17, ZNF579, ARHGDIA, CELSR2, ARHGAP39, AHNAK2, CDR2L, SRCIN1, HOXB2, LTBP3, NYAP1, ERF, SERPINA3, COL6A1, FXYD5, RHPN1, SEMA3B,
FKBP8, FLNA, HDAC7, MFAP2, RNF126, SLC2A4RG, NOTCH1, RPL8, UBALD2, MAP3K11, COL4A2, PRCC, MELTF, ITGA3, SIPA1, ZNF598, CC2D1A, CCDC85B, CTB-50L17.10, SNRNP70, TSPAN4, ATP13A2, LZTS2, NFIC, JUND
